# iobenguane-1729

Organism: Homo sapiens
Source: Harmonizome dataset CMAP Signatures of Differentially Expressed Genes for Small Molecules
Set type: small molecule perturbation
Association: gene-small molecule associations by differential expression of gene following small molecule perturbation
Measurement: gene expression by microarray

Increased expression (98):
- HEMK1 (HemK methyltransferase 1, mitochondrial release factors N(5)-glutamine)
- WDR13 (WD repeat domain 13)
- IL5RA (interleukin 5 receptor subunit alpha)
- TRMO (tRNA methyltransferase O)
- CDK12 (cyclin dependent kinase 12)
- APOC4 (apolipoprotein C4)
- LOC729164
- RECK (reversion inducing cysteine rich protein with kazal motifs)
- HUS1 (HUS1 checkpoint clamp component)
- COQ4 (coenzyme Q4)
- CHAF1B (chromatin assembly factor 1 subunit B)
- HS6ST1 (heparan sulfate 6-O-sulfotransferase 1)
- LMF2 (lipase maturation factor 2)
- TRGV5 (T cell receptor gamma variable 5)
- SLC9A1 (solute carrier family 9 member A1)
- DMAC2 (distal membrane arm assembly component 2)
- REC8 (REC8 meiotic cohesin complex component)
- CSNK1D (casein kinase 1 delta)
- FKBP6 (FKBP prolyl isomerase family member 6 (inactive))
- BBLN (bublin coiled coil protein)
- PRDM11 (PR/SET domain 11)
- ELK1 (ETS transcription factor ELK1)
- TBC1D17 (TBC1 domain family member 17)
- HSF2BP (heat shock transcription factor 2 binding protein)
- ZC3H14 (zinc finger CCCH-type containing 14)
- HFE (homeostatic iron regulator)
- NOC4L (nucleolar complex associated 4 homolog)
- MRPL35 (mitochondrial ribosomal protein L35)
- NOTCH1 (notch receptor 1)
- TRPV1 (transient receptor potential cation channel subfamily V member 1)
- CACNG4 (calcium voltage-gated channel auxiliary subunit gamma 4)
- ZMYND8 (zinc finger MYND-type containing 8)
- RANGAP1 (Ran GTPase activating protein 1)
- HOOK2 (hook microtubule tethering protein 2)
- RITA1 (RBPJ interacting and tubulin associated 1)
- CRAT (carnitine O-acetyltransferase)
- METAP2 (methionyl aminopeptidase 2)
- SLC27A5 (solute carrier family 27 member 5)
- MPDU1 (mannose-P-dolichol utilization defect 1)
- LILRB2 (leukocyte immunoglobulin like receptor B2)
- FLOT1 (flotillin 1)
- FANCF (FA complementation group F)
- TPSG1 (tryptase gamma 1)
- ZC3H13 (zinc finger CCCH-type containing 13)
- ADCY6 (adenylate cyclase 6)
- MADCAM1 (mucosal vascular addressin cell adhesion molecule 1)
- SPPL2B (signal peptide peptidase like 2B)
- NCAPH (non-SMC condensin I complex subunit H)
- E4F1 (E4F transcription factor 1)
- YLPM1 (YLP motif containing 1)
- KLF6 (KLF transcription factor 6)
- METRN (meteorin, glial cell differentiation regulator)
- EML2 (EMAP like 2)
- EPS8L1 (EPS8 signaling adaptor L1)
- MED14 (mediator complex subunit 14)
- MST1 (macrophage stimulating 1)
- GGA2 (golgi associated, gamma adaptin ear containing, ARF binding protein 2)
- GLI3 (GLI family zinc finger 3)
- TK2 (thymidine kinase 2)
- CHRM4 (cholinergic receptor muscarinic 4)
- EMC1 (ER membrane protein complex subunit 1)
- MYL4 (myosin light chain 4)
- METTL13 (methyltransferase 13, eEF1A N-terminus and K55)
- BBC3 (BCL2 binding component 3)
- E2F1 (E2F transcription factor 1)
- RHOT2 (ras homolog family member T2)
- CBX6 (chromobox 6)
- ADA (adenosine deaminase)
- CDK6 (cyclin dependent kinase 6)
- SLC39A9 (solute carrier family 39 member 9)
- CDK5 (cyclin dependent kinase 5)
- TBC1D30 (TBC1 domain family member 30)
- SLC4A2 (solute carrier family 4 member 2)
- PLCB2 (phospholipase C beta 2)
- SRD5A1 (steroid 5 alpha-reductase 1)
- ASMTL (acetylserotonin O-methyltransferase like)
- DPH2 (diphthamide biosynthesis 2)
- CACNB3 (calcium voltage-gated channel auxiliary subunit beta 3)
- IQSEC1 (IQ motif and Sec7 domain ArfGEF 1)
- HDAC5 (histone deacetylase 5)
- UBE4B (ubiquitination factor E4B)
- PSG6 (pregnancy specific beta-1-glycoprotein 6)
- CLUH (CLUH binding protein of NUMT mRNA)
- PRORP (protein only RNase P catalytic subunit)
- OGFR (opioid growth factor receptor)
- SEC31B (SEC31 homolog B, COPII component)
- PLEKHG3 (pleckstrin homology and RhoGEF domain containing G3)
- MPPE1 (metallophosphoesterase 1)
- PLEK2 (pleckstrin 2)
- FAM168B (family with sequence similarity 168 member B)
- GMDS (GDP-mannose 4,6-dehydratase)
- PIK3IP1 (phosphoinositide-3-kinase interacting protein 1)
- CCS (copper chaperone for superoxide dismutase)
- CD6 (CD6 molecule)
- ERI3 (ERI1 exoribonuclease family member 3)
- ACAN (aggrecan)
- CNTN1 (contactin 1)
- PTGDS (prostaglandin D2 synthase)

Decreased expression (98):
- GTF2F2 (general transcription factor IIF subunit 2)
- APOBR (apolipoprotein B receptor)
- DNAJB14 (DnaJ heat shock protein family (Hsp40) member B14)
- KCTD15 (potassium channel tetramerization domain containing 15)
- KIFC1 (kinesin family member C1)
- BST1 (bone marrow stromal cell antigen 1)
- ZNF468 (zinc finger protein 468)
- ZNF350 (zinc finger protein 350)
- ZW10 (zw10 kinetochore protein)
- BATF3 (basic leucine zipper ATF-like transcription factor 3)
- ASAP1-IT1 (ASAP1 intronic transcript 1)
- CD82 (CD82 molecule)
- DCLRE1B (DNA cross-link repair 1B)
- YARS2 (tyrosyl-tRNA synthetase 2)
- ATXN2 (ataxin 2)
- MCM10 (minichromosome maintenance 10 replication initiation factor)
- CCZ1B (CCZ1B vacuolar protein trafficking and biogenesis associated)
- ZNF280D (zinc finger protein 280D)
- CNPY3 (canopy FGF signaling regulator 3)
- LMO4 (LIM domain only 4)
- GAB2 (GRB2 associated binding protein 2)
- SEMA4A (semaphorin 4A)
- DFFA (DNA fragmentation factor subunit alpha)
- SLC7A7 (solute carrier family 7 member 7)
- SART1 (spliceosome associated factor 1, recruiter of U4/U6.U5 tri-snRNP)
- DDX39A (DExD-box helicase 39A)
- TSPAN32 (tetraspanin 32)
- ELSPBP1 (epididymal sperm binding protein 1)
- TCTN2 (tectonic family member 2)
- ABCA11P (ATP binding cassette subfamily A member 11, pseudogene)
- UXS1 (UDP-glucuronate decarboxylase 1)
- PDSS2 (decaprenyl diphosphate synthase subunit 2)
- STAR (steroidogenic acute regulatory protein)
- ABHD3 (abhydrolase domain containing 3, phospholipase)
- TOMM22 (translocase of outer mitochondrial membrane 22)
- FAM174C (family with sequence similarity 174 member C)
- NEDD8 (NEDD8 ubiquitin like modifier)
- IKBKE (inhibitor of nuclear factor kappa B kinase subunit epsilon)
- MCRS1 (microspherule protein 1)
- BARD1 (BRCA1 associated RING domain 1)
- ZNF804A (zinc finger protein 804A)
- CBL (Cbl proto-oncogene)
- BMS1 (BMS1 ribosome biogenesis factor)
- COMMD10 (COMM domain containing 10)
- RSL24D1 (ribosomal L24 domain containing 1)
- OGDH (oxoglutarate dehydrogenase)
- TPCN1 (two pore segment channel 1)
- TRHDE (thyrotropin releasing hormone degrading enzyme)
- SNX6 (sorting nexin 6)
- NT5E (5'-nucleotidase ecto)
- TRIM9 (tripartite motif containing 9)
- DCPS (decapping enzyme, scavenger)
- XYLT1 (xylosyltransferase 1)
- NIP7 (nucleolar pre-rRNA processing protein NIP7)
- CRYL1 (crystallin lambda 1)
- CEP72 (centrosomal protein 72)
- UGDH (UDP-glucose 6-dehydrogenase)
- TTC4 (tetratricopeptide repeat domain 4)
- SPRY1 (sprouty RTK signaling antagonist 1)
- DUSP11 (dual specificity phosphatase 11)
- GPATCH2 (G-patch domain containing 2)
- HIRA (histone cell cycle regulator)
- LOC202181
- CARM1 (coactivator associated arginine methyltransferase 1)
- POLR1HASP (POLR1H antisense, pseudogene)
- OXSR1 (oxidative stress responsive kinase 1)
- RCC1L (RCC1 like)
- UBXN2B (UBX domain protein 2B)
- DDX54 (DEAD-box helicase 54)
- TACC3 (transforming acidic coiled-coil containing protein 3)
- MTG1 (mitochondrial ribosome associated GTPase 1)
- NEAT1 (nuclear paraspeckle assembly transcript 1)
- ZNF217 (zinc finger protein 217)
- CRYBG3 (crystallin beta-gamma domain containing 3)
- SPA17 (sperm autoantigenic protein 17)
- HAUS7 (HAUS augmin like complex subunit 7)
- WBP2 (WW domain binding protein 2)
- OVGP1 (oviductal glycoprotein 1)
- ZCCHC8 (zinc finger CCHC-type containing 8)
- MTHFS (methenyltetrahydrofolate synthetase)
- PSKH1 (protein serine kinase H1)
- SRBD1 (S1 RNA binding domain 1)
- PLA2G12A (phospholipase A2 group XIIA)
- TRPM2 (transient receptor potential cation channel subfamily M member 2)
- AP5S1 (adaptor related protein complex 5 subunit sigma 1)
- MT1HL1 (metallothionein 1H like 1)
- STK39 (serine/threonine kinase 39)
- HAGH (hydroxyacylglutathione hydrolase)
- BTK (Bruton tyrosine kinase)
- JRKL (JRK like)
- MPP3 (MAGUK p55 scaffold protein 3)
- DRAP1 (DR1 associated protein 1)
- RAB8B (RAB8B, member RAS oncogene family)
- TAC3 (tachykinin precursor 3)
- GADD45A (growth arrest and DNA damage inducible alpha)
- ZNF273 (zinc finger protein 273)
- PPRC1 (PPARG related coactivator 1)
- FCHO1 (FCH and mu domain containing endocytic adaptor 1)
